# HMN-214

Organism: Homo sapiens
Source: Enrichr library LINCS L1000 Chem Pert Consensus Sigs
Set type: genes differentially expressed after treatment with a drug or compound
Resource: https://maayanlab.cloud/sigcom-lincs/#/Download

Up-regulated or higher (240):
ACSL1, ACTC1, ACTN1, ACTN4, ALCAM, ANPEP, ANXA1, ANXA3, AREG, ARHGAP6, ARHGDIA, ARL4A, ASAP2, ASXL2, AURKA, AXL, BAG2, BASP1, BCAT1, BIK, BIRC5, BUB1, CAPN2, CAV1, CAV2,
CAVIN1, CAVIN2, CCDC86, CCN1, CCN2, CCNA1, CCNA2, CCNB1, CCNB2, CDA, CDC20, CDC42EP3, CDCA3, CDCA8, CDKN1A, CDKN3, CDR2L, CENPE, CENPF, CHRDL1, CLASRP, CLSTN1, COBL, COCH, COL18A1,
COTL1, CSGALNACT1, CTSB, CUX2, CXCL1, CXCL2, CXCL3, CXCL8, DDX10, DDX39A, DEPDC1, DIRAS3, DLC1, DLGAP5, DUSP4, ECI2, ECPAS, EGR1, EMC8, EMP3, EPB41L4B, EPCAM, EPHA2, EPHB2, EPS8L2,
ERAP2, EREG, ESF1, F3, FAM107A, FAM171A1, FASTKD1, FERMT2, FGF13, FLNA, FOSL1, FSCN1, FZD5, GAL, GAS6, GLIPR1, GMPR, GNAI1, GNB1, GPR171, GRIA2, GTSE1, HACD1, HBEGF, HIGD1A,
HMG20B, HMMR, HSP90AB1, ID1, IER3, ITGA3, ITGA5, ITGA6, ITGB3, KIF14, KIF20A, KIF5B, KIF5C, KLK10, KLK2, KPNA2, KPNA4, KPNB1, LARS2, LASP1, LEFTY1, LMO3, LOXL2, LRRC59, LSM7,
LSS, LY75, MBD2, MED1, MKI67, MMP3, MT1E, MT1F, MT1G, MT1H, MT1HL1, MT1M, MT1X, MT2A, MTIF2, MUC2, MYBL1, MYO5A, NACC2, NDC80, NEFH, NELL2, NMU, NNMT, NOTCH1,
NPR3, NT5E, NTS, NXF3, OLFM4, OPHN1, OSBPL3, P3H2, PAK4, PALLD, PAN2, PBK, PCDH9, PDGFC, PFKFB3, PFKP, PHLDA1, PHLDA2, PIEZO1, PITRM1, PLA2G2A, PLAUR, PLK1, PLK2, PODXL,
PPP2CB, PPP3CA, PSMD9, PSRC1, PSTPIP2, PTGER2, PTX3, RAD23B, RARRES1, RELB, REXO2, RGCC, RGS10, RND3, RPL36AL, RPS27L, RPS6KA2, RRP1B, RRS1, S100A12, SATB2, SCD5, SDC2, SEC62, SERPINA1,
SERPINB6, SERPINB9, SFPQ, SFRP1, SLC18A2, SLC39A8, SLCO1B3, SMARCA4, SMC4, SMTN, SPAG5, SPINK4, SPOCK1, SPTBN1, STOM, TACC3, TAL1, TARP, TBC1D1, TBC1D8, TFF1, TGFB1, TGFBI, THBS1, TIMM13,
TIPARP, TMEM158, TNFRSF12A, TPM1, TPSB2, TPX2, TRIM14, TTK, TUBB6, UBE2S, UPF3A, WWC2, ZDHHC11, ZMYM2, ZYX

Down-regulated or lower (245):
SPRR3, RAD51AP1, ATP6V1E1, LRRC17, COL5A1, OAT, MCM5, ENO2, MFAP2, KCNJ2, GPNMB, SELENOP, PHTF2, UCP2, GSTM3, SULF1, TOR3A, PTP4A3, IGFBP5, LAMP5, STAT1, THBS2, TOMM70, AKR1C2, MGP,
RFC2, AKR1C1, MSRB1, PPIC, GINS1, HOXA5, PDIA6, TMEM165, ANG, MMP11, NISCH, EAPP, SHOX2, SLURP1, CD58, EMX2, CALML3, LUM, VLDLR, SFTPB, FMO5, CDK2, DACT1, MDK, BGN,
CRNN, LGALS3BP, IRF9, ANXA4, PCSK5, SPINK1, P4HA2, SSPN, MSH6, AQP1, MCM6, IFITM1, HES1, ZWINT, MOXD1, SPON2, IFI27, CD200, PCLAF, RECQL, FOXJ3, AEBP1, GUCY1A1, FXYD3, LAMP2,
COL1A2, HILPDA, MTMR11, RAD1, DTL, ATP6V1D, CLDN10, ITGA8, ASPN, CYB5A, AKR1B10, PTGIS, MAGED1, CXCL14, KRT19, RPS4Y1, FRZB, WEE1, HPGD, BPIFA1, MB, LY6D, HSPA1A, UNG, FGB,
PFKM, PAPSS2, ANK3, EED, CTSA, TMEM14A, KCNE4, IDH1, NUSAP1, CXCL10, PHKA2, CADM1, HELLS, S100A14, B4GALT5, ARMCX6, TCEAL1, HSPA6, BAD, PLXNC1, CSTA, MCM4, TSPAN6, CDCA4, LY6E,
CD99, ECHDC2, CAMK2N1, FMOD, PFDN5, LGALS9, MCM3, WWTR1, IFI6, FEN1, FOXG1, C1R, CRIP1, MX1, C1S, FABP7, FBXO3, ERGIC3, MAN2A1, TXNDC9, KLF2, NOTCH3, TMEM45A, PLAAT4, GATM,
MELK, OSER1, PEX11B, MCM2, DCN, CYP11A1, CFI, E2F8, SLC25A1, VPS72, HOPX, TOPBP1, COL21A1, ZSCAN18, ZDHHC13, DCAF16, SELENBP1, GPC3, MLLT11, UBE2C, TACSTD2, PMM1, BEX4, CETN2, QPCT,
IMPA2, MXI1, MYH10, COL5A2, RRM2, IFI44, ALDH3A1, COL3A1, OLFML1, DDR2, NOP53, SKP2, RNMT, IFIT1, MFAP4, AKR1C3, MAPK1, PLCXD1, CDC45, REEP1, FGG, PPP1R3C, NREP, DNAJB1, RAB25,
C4BPA, ZFPM2, TMEM38B, CFH, TOP2A, WFDC2, ATP1B1, CHEK2, MXRA5, CCNE2, FGA, VCAM1, HS3ST1, SFTPA2, SPINK5, APOBEC3G, CTSK, RASGRP1, KDM5D, MUC5B, TMED10, AGT, MBP, UBE2A, NRCAM,
TMEM106C, NINJ2, PEG10, KRT13, AKR7A2, COL6A3, MX2, UBQLN2, CDK1, BACE2, IFI44L, EIF1AY, PLTP, PTN, BAHCC1, PDGFRL, DEPP1, ATAD2, MORC4, AQP3
